Silenced gene: JKAMP
Species: Homo sapiens
Database: CM4AI KOLF21J CRISPRi Gene Perturbation Atlas, Harmonizome

Up-regulated genes (227):
WFDC1, PCP4L1, GDA, PDCD2, TPTE, PPIG, ELFN2, TRPM2, C11orf91, FAM90A26, NECTIN4, H1-6, PLIN1, PCDHB2, CARNS1, AMDHD1, HLF, SUPT7L, STAP1, MTMR11, OR8A1, C3orf22, SIX6, COL6A5, PRSS53,
NEU4, ACTL7A, NDRG1, ORC5, ARHGEF15, KRABD1, SUCLG1, C6orf58, GNG8, SMIM10L1, ALPG, DND1, CLIP4, GIPC3, ZBTB42, CSKMT, MAGI3, HERC6, SCPPPQ1, TPPP3, ZNF728, GBP3, CIROZ, SPATA9, ATP2B4,
SPTBN5, GPR20, CRYGA, THAP5, PIK3C2G, PRR20G, ERFL, FAM81B, SH3TC2, ANO3, IL36R, KLK7, PCDHGA3, HSD17B1, TRIM31, WFDC6, HTRA2, OPTC, GREB1L, COPZ2, SLC17A6, REM2, PLSCR5, DIO1, TPSD1,
TACSTD2, ALOXE3, SPRING1, COL22A1, ZFHX4, RIPK3, CTSF, PLCXD3, ZC3H11B, AICDA, PRF1, RNF214, FZD1, CD163, SH3GL1, WDFY1, PAX3, PTGDR, PLB1, ANLN, SPINK13, EIF4E1B, IL17REL, NFAM1, TEX48,
SLC22A24, LIPJ, C1QTNF1, GSC2, GPR85, PAX6, ANKRD34A, DNASE1L3, TAS2R3, MYZAP, DGCR6, SGO1, PCDHA13, TPPP, PRELP, UBL7, SEC61A1, OR52N2, SGCG, OR2AJ1, DRC7, CARD16, SNX4, ZNF844, LOC124902436,
LLPH, SLC13A2, FZD7, LYVE1, NPFF, GOLGA6L4, PSG11, MPIG6B, DMP1, CSRP3, ALOX5, DNAH9, BTK, DAPK3, SSTR1, EFR3B, IL9R, SULT6B1, FAM209A, PROC, EPO, OR52K1, SDSL, AMPD1, EMP1,
UGT2A1, THRB, FAM240A, NGB, MINDY4B, CCDC87, ZNF236, SAC3D1, TAS2R30, CDRT4, LY6K, CPLX4, ROPN1B, FRMPD1, PCNX1, CTIF, FIMP1, WSB2, DNAAF4, GJC2, FIBIN, KRT222, RFX8, CFAP126, CAPN14,
GCM2, CSNK2A3, CAPN11, BARX2, NRARP, GFRA3, HHATL, KCNS1, ZNF366, KCNIP4, MAGEB1, ZEB2, FBXW4, SCNN1D, SLC7A9, C1orf87, CYP3A4, LIX1, CAMK2A, H4C8, NOP16, HIBADH, TAS1R1, ERAP2, PSPN,
OOSP3, FBXO10, TMPPE, S100A14, BMP3, RAB7B, SPINT4, FAM186A, ADAMTSL2, CCDC13, CIITA, CPNE4, RAB6C, POTEF, VAV1, SPINK9, PCGF1, ZCCHC4, HDLBP, FUT5, IREB2, PDF, SLC5A1, SLC6A17, CALR3,
WDR87, TIGIT
